Organism: Homo sapiens
Source: Enrichr library L1000 Kinase and GPCR Perturbations
Set type: genes differentially expressed after knockdown, knockout, mutation or overexpression of the named gene
Resource: https://clue.io/

Up-regulated or higher (300):
CDK5, IL7, THRA, TECPR2, GRIK4, RGS14, AVPR2, H6PD, PACS1, SATB1, IL3RA, FSTL4, TRPV4, BTBD7, GPR157, VPS37C, OCLM, WAC, PRKCG, PLXNA1, NPR1, INSRR, TF, ZNF8, CDHR1,
LDB1, RUNDC3A, ZIC4, GRIN2C, MEIS2, ZNF280B, FBXW10B, CDH12, IGSF9B, PDAP1, RFXAP, LMX1B, FGFR2, EPS15L1, SLC28A3, ARAP1, KLHL1, IRF9, RNF25, GPR6, AIRIM, SIGLEC5, CFAP46, PHAF1, MNDA,
ZNF79, CYRIB, XRCC3, MSI1, LCN1, TMEM151B, SLC12A4, PLCB2, PLOD3, SLC9A2, DAGLA, KIF25-AS1, MAT2A, CAPN11, ADAMTS12, CLXN, PPP1R10, MRPL4, DBF4B, CAMSAP1, TBXA2R, SMUG1, LRRC19, MYT1L, ENTPD7,
BUB1B, CD86, KCNMB2, CNOT4, MAP3K3, IQSEC3, PPP2R2D, PROZ, NFKB2, H3C6, CYB5R3, DGCR5, EXTL3, LIPA, PHKG2, PIDD1, TRIM52, GFER, ADTRP, CLP1, SLIT3, CSNK1D, ZNF277, DSCC1, ITM2A,
LOC100131298, CYP11B2, RPIA, MTMR3, SPAG11A, WFDC8, SNCAIP, LITAF, GSTM5, JAG1, RAP1GAP, GTPBP1, ZNF512B, ZNF34, CLTCL1, AKAP8L, FBXO3, CHN2, SBF1, PGLYRP1, ZFP36L2, SLC6A11, ZNF224, YIPF3, GM2A,
SLC37A4, C2orf72, PTPN21, DGKG, SLC22A7, ANKRD11, ESS2, SYT12, GIT2, CAMKV, ARHGAP17, SLC35D1, PDGFA, SLC67A1-AS, TNXB, SARDH, GMCL1, LOC100130331, TNKS2, TNFRSF10D, LOC100507009, MMP25, IFITM3, TMCC2, ACTA2,
TMSB4Y, FCAR, CEND1, ANGPT2, NDOR1, ZER1, MYT1, GOLGA6A, CEBPE, CNGB1, PRKCE, SPA17, PGM5, LRP2BP, HOXA5, KDM4A, POU2F2, GPR27, CSNK2A2, PYGB, EDN3, TMEM186, LCP2, OR1D2, TLX1,
DDX41, SETDB1, SEZ6L, SNAI1, SCNM1, SRSF5, GIMAP4, THTPA, EYA3, NUBPL, CBX4, ASMT, CDC40, NDUFB7, BBOF1, ACP1, CCDC70, SUPT5H, INTS1, KCNJ13, GUK1, MATN3, C3orf36, HES2, TSHZ2,
ABHD6, THPO, DGKQ, TUBGCP2, ZNF768, NDUFB8, FBXL15, CEBPA, TAF1A, PDE1B, HOXA3, GPR68, PAH, TSPYL2, ARHGAP22, SIGLEC8, HMGN3, RFC1, GUCA1A, NR6A1, TMEM144, TTC38, DNAJA2, MAPKAPK5-AS1, MAK,
SIRPG, GBX1, ZZEF1, YY2, EPX, ZNF804A, KLHL22, PTGS2, B3GNT3, CELA2B, SCG5, TCP1, ZCCHC10, OR2S2, ELAVL3, TRIM14, GNPDA1, KCNJ5, SPACA1, ARRB2, FHL3, RAX, ADRA2C, FAM182A, NFRKB,
ONECUT2, GFOD1, PYY, LTB4R2, PMS2P2, ANKRD53, ATP6V1F, TREH, SHARPIN, FBXL12, GSTM1, MCFD2, SPIN2A, PTPRK, KCNJ4, TGFBRAP1, REPS1, DEFA6, KCNMA1, IL17RA, ASB13, SLC17A7, LRRN2, CHRNA10, SLC4A5,
MAGEA6, RHBDL1, SLITRK5, CYTH4, RBFOX2, KCNQ2, PLCH2, CDT1, RIMS2, TMED7, NPY4R, NR2F6, TCFL5, TRAPPC6A, RPUSD2, NRG2, NPDC1, CLEC16A, TNFSF14, APAF1, TERT, RUNX1, SAG, FES, ARL5A

Down-regulated or lower (300):
AAGAB ABCC9 ABI1 ACE2 ACOXL ACTG1 ADAMTS3 ADCY10 ADRA1A ADRA1B AGBL3 ANKRD13C-DT APOBEC3F APOC4 AQP6 AREG ARGLU1 ARHGAP10 ARL6IP4 ARMCX6 ASAP3 ASF1B ATP1B4 ATP2B3 ATP2C1
AZGP1P1 BIN1 BLVRA BMP6 CA3 CACYBP CAPG CASKIN2 CCDC134 CCDC144A CCNJL CD93 CDC25C CDC27 CDH20 CDKN2A CDKN2D CENPI CEP43 CHI3L2 CLIP4 CLN5 COL8A1 COLEC10 COQ3
CPNE6 CREB3L2 CSNK2A1 CSTF2 CYP2A7P1 DDX47 DHX15 DNAH6 DNAJC8 DNTTIP2 DOCK1 DPH5 DPY19L1 DPY19L1P1 DRD4 DRICH1 DSTNP2 DUS2 DYNLL1 DYNLT1 EAF2 EFHD2 EGF EIF4E2 EIF5B
EMC1 ERG28 EXOSC10 EXOSC7 EXTL1 F2RL3 FAM13C FAM66D FANCI FBXO4 FGF3 FLG FOLH1 FRAS1 GABBR2 GABRG3 GAN GART GCM1 GH2 GINS3 GLRA1 GNAS GOLGA8H GPR25
GRM7 GTPBP4 GUCA1B GUCY2F H2BC13 H4C13 HABP2 HBD HBP1 HCN4 HLCS HNRNPA3P1 HNRNPR HOXD9 HS3ST1 HUS1 IKZF3 IL12B IL21 INSL6 IRGC ITGB1 ITGB4 KCNJ1 KIAA0586
KIAA1549L KIF18A KLHL18 KMT5A KNL1 KRT35 KRT83 KRT84 KRTAP4-7 KXD1 LAX1 LBX1 LIMD1 LOC730101 LRRC8E LRTM1 MAGEB3 MAP4 MAPKAP1 MBD5 MC3R MEFV MGST3 MLEC MSN
MVP MYCT1 MYD88 MYH11 NAA15 NACA NAT10 NAV3 NDEL1 NECAB3 NEK1 NEU2 NIN NKX2-5 NOX3 NPPB NRDC NUBP2 NUDCD3 NUP88 NUP98 NYX ORC5 OXSR1 PCDH11X
PDCD1 PDGFB PDHX PDK1 PDK3 PGM1 PGS1 PHEX PIK3C3 PLCH1 PLPP1 PMP2 POLR2C POLR3G PPIA PPM1F PPP1R3A PPP3CB PRCP PRMT2 PRO2012 PRORP PRPS1 PSMD9 PTTG2
PWP1 QKI QPCTL QTGAL RAB28 RAB3B RAD51D RAP2A RAP2B RARS2 RBM42 RER1 RFX7 RHBG RNF10 RNF17 RNF8 RPH3AL RPL19 RPL23A RPL24 RPL27 RPL30 RPL32 RPL34
RPL41 RPL7A RPS10 RPS12 RPS18 RPS2 RPS20 RPS23 RPS27 RPS3A RPS6 S100A7 SART3 SCAP SDHB SEC14L4 SEC22A SEMA6A SETD4 SLC11A2 SLC24A1 SLC25A15 SLC25A16 SLC30A4 SLC35A3
SLC35B1 SLC41A3 SMAP1 SNAP91 SNPH SNRPB2 SNU13 SOX30 SPATA1 SPATA31C2 SPTLC1 SS18L2 SSR2 SSX3 STAMBPL1 STX12 SYDE1 TEX41 TGFBR1 TLCD3A TM9SF2 TMCO1 TOE1 TRAK1 TRDN
TRGV5 TRMT5 TRPM3 TSC22D2 TTC23 TYRP1 UIMC1 UMPS UQCR10 URB2 UTP6 VCPIP1 VCPKMT VPS4A VSIG10 WRAP73 YIF1B ZCWPW1 ZFP36L1 ZNF234 ZNF250 ZNF355P ZNF41 ZNF484 ZNF783

Gene set: RARG knockdown 96h HA1E
